TUBA1C
Homo sapiens, CM4AI KOLF21J CRISPRi Gene Perturbation Atlas, Harmonizome

Up-regulated genes (296):
ABCA13 ABHD15 ACKR3 ADAM21 ADAT3 ADH6 AFAP1 AFAP1L1 AGBL3 AHSP AKR1C2 ALDH3A1 ALDH7A1 AMIGO3 ANAPC2 ANGPT4 ANGPTL8 ANKRD53 ANKRD62 ANKRD65 ANKRD7 ANKUB1 AQP6 ARHGEF10 ARHGEF16
ARMC12 ARSH ASAH2 AZIN2 BCL2L10 BEND3 BHLHA15 BLNK BTN1A1 C10orf90 C13orf46 C2orf80 CALHM3 CAMK2B CAPN9 CARMIL3 CCDC81 CCDC83 CCN5 CCR3 CD101 CD53 CDK5R2 CDK7 CEL
CFAP47 CHADL CHIT1 CHP2 CLEC2A CLEC6A CNTN4 CNTNAP2 CORO6 CPED1 CPLX3 CPO CRYAB CRYGB CRYZL2P-SEC16B CSF1 CX3CL1 CYP26B1 CYP2A13 DCST2 DHDH DNAAF19 DNAH1 DRICH1 ECM1
ELFN1 ENG EPHA8 EPN3 ERVV-1 ERVW-1 ETV5 EYS F13A1 FAM156A FAM178B FAM186A FAM194C FANK1 FBLN7 FERRY3 FGF10 FGFR4 FGR FHL1 FIRRM FSCN2 FTSJ3 FXYD3 GABRP
GIPC3 GJB7 GLIPR1 GPNMB GRIN1 GRIN3B GSDMB H4C12 HBZ HELQ HKDC1 HLA-DOB HNRNPC HNRNPH2 HSD11B1 HSD3B7 IDO2 IFI16 IFIT2 IL15RA INHBE INPP4B IRAK3 ITGA4 ITGA8
ITGAM ITIH2 IZUMO4 KCNA1 KCNE2 KCNK15 KCNK9 KCNS1 KCTD21 KDM4A KLHL30 KLK6 KLK8 KRABD5 LAMA4 LBP LMAN2L LMNTD2 LRRC15 LRRC45 LRRC56 LRRIQ4 LRRK2 LYL1 MAP4K2
MARCHF10 MCTS1 MELTF METTL25 MINAR1 MLKL MMP10 MMP12 MMP9 MROH5 MSR1 MTR MUSTN1 MYO1A MZB1 NALCN NBPF8 NHLRC1 NKPD1 NKX3-1 NR1D1 NR1I3 NSG2 NTRK1 OAZ3
OGN OR2AG2 OR2H2 OR6A2 OSM OXLD1 P2RY14 PABPC1L2A PAX7 PCDHGA3 PCDHGB7 PCSK1 PEBP4 PIK3CA PNLDC1 POU2AF1 PPFIBP2 PPM1F PPP1R3A PPP2R2A PPP3CC PRCD PROP1 PRR22 PRRX1
PTH2R PTPRB PURA RAD9B RAG1 RALGPS2 RANBP10 RASL10A REP15 RGPD8 RGS22 RHOV RIBC1 RIMBP2 RIPPLY2 RLN1 RNF150 ROBO4 RRH RTL5 RUMY3 SCARB2 SDR16C5 SEMA3G SERPINB2
SETSIP SH2D7 SHC2 SIGLEC15 SLC12A5 SLC14A1 SLC22A13 SLC25A41 SLC2A7 SLC35A4 SLC49A3 SLC5A11 SLC5A2 SLC6A18 SLCO2B1 SMOX SOWAHB SPATA25 SPATA31H1 SPEF1 SPEF2 SPHK1 SV2C TCAP TCFL5
TCIRG1 TECR TECTA TGM3 THAP10 TLE5 TLR7 TLR8 TMED6 TMEM191C TMEM204 TMEM238 TMEM33 TMEM86A TMPRSS11D TNFRSF6B TPPP TPPP2 TPPP3 TSNAXIP1 TSPAN19 TTC36 TTR TTYH2 TULP2
TXLNB UBE2U VILL VTN VWA7 WDR47 WDR72 WDR97 WFDC13 YIPF2 YWHAB ZAP70 ZBTB16 ZBTB43 ZCCHC8 ZIC1 ZNF491 ZNF578 ZNF624 ZNF831 ZSCAN22
